# BRD-A36630025_-666_MCF7_6.0_h_0.35_um

Organism: Homo sapiens
Source: Harmonizome dataset LINCS L1000 CMAP Signatures of Differentially Expressed Genes for Small Molecules
Set type: small molecule perturbation
Association: gene-small molecule associations by differential expression of gene following small molecule perturbation
Measurement: gene expression by L1000 assay

Increased expression (159):
1060P11.3, ABCB6, ABHD4, ACTA2, ADO, ALDH5A1, ALDOC, ANKRD46, APBA2, APMAP, ARL4C, ASPN, ATF3, BEX4, BLCAP, BTG2, C1orf116, CADM1, CAVIN1, CCL5, CCL8, CCR1, CD44, CD74, CD9,
CDC42EP3, CDKN1A, CDKN1C, CHI3L1, CHRNA3, CKB, COL11A1, COL6A1, COQ8A, CSTA, CXCL13, DDIT4, DEGS1, DHRS1, DMPK, DNAJB2, DPYSL3, DSP, EGR2, EMP1, ENO2, EPHA2, EPHX1, ETHE1, ETS2,
FABP4, FAS, FDXR, FHOD3, FOSL1, FUCA1, FXYD3, GADD45A, GAS6, GATA2, GATA6, GLS, GRN, GSDME, GSTP1, HBB, HBEGF, HCAR3, HDAC4, HLA-A, HLA-B, HLA-C, HLA-DQA1, HSPA6, ID1,
IGFBP5, IL1R2, INPP1, JAG1, KRT16, KRT17, KRT5, KRT6A, KRT6B, LAMP3, LGALS3BP, LGMN, LMNA, LY96, MAF, MAFB, MAOA, MICAL2, MIR22HG, MMP12, MMP24, MYCL, NDRG1, NUPR1, PCSK1N,
PDXK, PERP, PLAU, PLD3, PLEK2, PLK3, PLPP1, PMAIP1, PNMA1, POLR1C, PRNP, PSAP, PTCH1, PTGER4, RAC2, RALGDS, RAMP1, RBP1, RCBTB2, REG1A, RETSAT, RGCC, RGS2, RNF128, S100A2,
S100A8, SAT1, SCPEP1, SDC4, SERPINB3, SERPINB5, SESN1, SFN, SIK1, SLC30A1, SLC6A8, SLC7A8, SLPI, SNAI2, ST18, TIGAR, TM7SF2, TMEM158, TMEM45A, TPSAB1, TPSB2, TRIB2, TRIM2, TRIM22, TRIM29,
TXNIP, UCHL1, VAMP1, WT1, ZDHHC11, ZMAT3, ZNF12, ZNF211, ZNF264

Decreased expression (180):
CENPA HMGB1 PLK1 CXCL5 TMEM135 PCLAF DNAJC12 TFPI2 STK32B LPP MSX1 LIMS1 VRK2 ZMYND8 DKK1 NR2F2 SWAP70 GATM SPC25 CUX1 ZWILCH KLHL7 SETD5 SMAD3 HMMR
GTSE1 MYH10 TOP2A MYO6 CACNA1D RDX RPS6KA3 PCSK1 HNRNPDL BAZ1A SORL1 SPDEF TRIM24 PAPSS2 SOS1 TPX2 MELK CD58 POLE2 KLF6 ADGRG6 KIF23 NCOA3 RBMX PDCD6IP
CCNB2 OSBPL9 GSPT1 AGTR1 MBNL1 PCM1 RPS11 PDS5A NFIB ZMYM2 STK24 SEC14L1 INPP4B N4BP2L2 PTK2 SLC12A2 DLC1 IGF1R RBPMS MDK CNOT7 TTK ANP32B TOP2B PTPN12
GPSM2 TSEN2 NCAPH PHACTR2 GATA3 DLGAP5 FNDC3B PLIN2 NOTCH2 NNMT ABCG2 BAMBI ATAD2 JMJD6 DCPH1 PKN2 PXDN MNAT1 UBE3C SPATS2L PDS5B LARP1 XPO1 USP34 SERPINB9
INTS3 BPTF TBL1X MGLL NUP98 NCAPG SYNCRIP CP HOXC6 CNOT2 RREB1 TIAM1 KIF15 SMC4 TAC1 CCNA2 AURKA PBX1 GABPB1 TLE1 KIF14 FAR2 ASPM PLCB1 NOTCH2NLA
CDC20 TFPI TUBD1 CKS2 DYRK1A TRIO NUP85 ECD GNE CA12 PDLIM5 TMPO FOXJ3 NCK2 PWP1 MAST2 TCF7L2 NUP88 ELOVL2 KPNB1 UGCG ABCG1 NRIP1 SFPQ NPY1R
HSPA8 ELF1 TAB2 ZHX2 HOXC10 HSP90AA1 PAFAH1B1 UBE2K CDK17 DDX10 ESR1 TCF4 AKAP12 TPBG SMARCC1 KPNA2 TFF1 BUB1 MRTFB WAPL PBK MKI67 NIPBL RAPGEF2 UBAP2
HMGCS1 PAM PRC1 TRIM33 ERG
